# CPC015 A549 24H-nocodazole-10.0

Organism: Homo sapiens
Source: Enrichr library LINCS L1000 Chem Pert
Set type: genes differentially expressed after treatment with a drug or compound
Resource: https://clue.io/

Up-regulated or higher (53):
- ZPBP (zona pellucida binding protein)
- ZRSR2 (zinc finger CCCH-type, RNA binding motif and serine/arginine rich 2)
- PPP1R14B (protein phosphatase 1 regulatory inhibitor subunit 14B)
- RFC5 (replication factor C subunit 5)
- GPR153 (G protein-coupled receptor 153)
- TPI1 (triosephosphate isomerase 1)
- HRH4 (histamine receptor H4)
- HLTF (helicase like transcription factor)
- ZNF839 (zinc finger protein 839)
- EIF2B3 (eukaryotic translation initiation factor 2B subunit gamma)
- NPC1 (NPC intracellular cholesterol transporter 1)
- HAB1
- ILK (integrin linked kinase)
- BMP3 (bone morphogenetic protein 3)
- OPRM1 (opioid receptor mu 1)
- CNMD (chondromodulin)
- LSM14A (LSM14A mRNA processing body assembly factor)
- BMP5 (bone morphogenetic protein 5)
- ZZEF1 (zinc finger ZZ-type and EF-hand domain containing 1)
- ZNRF4 (zinc and ring finger 4)
- CCL18 (C-C motif chemokine ligand 18)
- SH3BP5 (SH3 domain binding protein 5)
- TMT1A (thiol methyltransferase 1A)
- SCP2 (sterol carrier protein 2)
- CST6 (cystatin E/M)
- NRF1 (nuclear respiratory factor 1)
- DNTTIP2 (deoxynucleotidyltransferase terminal interacting protein 2)
- CASP1 (caspase 1)
- ZNF93 (zinc finger protein 93)
- MYLK (myosin light chain kinase)
- DRAP1 (DR1 associated protein 1)
- CBFA2T2 (CBFA2/RUNX1 partner transcriptional co-repressor 2)
- PPARG (peroxisome proliferator activated receptor gamma)
- DLGAP4 (DLG associated protein 4)
- ANKRA2 (ankyrin repeat family A member 2)
- ACAA2 (acetyl-CoA acyltransferase 2)
- DTNB (dystrobrevin beta)
- ZSCAN12 (zinc finger and SCAN domain containing 12)
- ITGB5 (integrin subunit beta 5)
- PXN (paxillin)
- ASMT (acetylserotonin O-methyltransferase)
- ZYX (zyxin)
- LINC00574 (long independently transcribed non-coding RNA 574)
- LOX (lysyl oxidase)
- IMPG1 (interphotoreceptor matrix proteoglycan 1)
- CYP51A1 (cytochrome P450 family 51 subfamily A member 1)
- RPN1 (ribophorin I)
- ARL14 (ARF like GTPase 14)
- ZSCAN16 (zinc finger and SCAN domain containing 16)
- AAK1 (AP2 associated kinase 1)
- PLEKHM1 (pleckstrin homology and RUN domain containing M1)
- ZNHIT1 (zinc finger HIT-type containing 1)
- GUCY1A1 (guanylate cyclase 1 soluble subunit alpha 1)

Down-regulated or lower (110):
GAR1, MAPK9, AKR1C1, BTD, EPS8L2, ZXDC, TMEM258, BLK, IGFBP1, ZWILCH, EP300, JMJD7, ZWINT, RAB31, ADAMTS7, CES3, BNC2, LLPH, CTRL, PSORS1C2, CILP, CLEC1B, CTNNA1, PGM1, IL22RA1,
PMAIP1, IQGAP1, ASCL1, TMCO1, ALDOA, CCL5, CLN3, DHX9, ADAMTS9, BORA, ASS1, PRR5, GPR85, CCDC144A, CHN2, JAK2, BZW1, HLA-DQB1, C14orf93, PROS1, MAPKBP1, ZNF862, CENPN, IGHA1, CD93,
GAPDH, MYL9, TDRD3, TOPBP1, LBR, GNG5, PTK2B, ESR1, MBNL2, CALY, ITPK1, MELK, COLGALT2, FOLH1, IDH3G, CHIC2, CALM1, GINS3, CD81, TM9SF3, CHN1, EMX1, FUBP1, PPP2R5A, AUP1,
CASKIN2, ATP2A3, PLS1, ADH5, IPO9, GTF2H3, EHD1, CMKLR1, FLJ42627, TMEM97, ZXDB, MFNG, CCL18, TSPAN3, GTF2E2, CHKB, ZSCAN5A, FMO2, ERAL1, ZNF132, DIAPH2-AS1, ZSWIM1, KLHL35, USP14, AKAP13,
ERGIC3, ETF1, NIPSNAP1, ATP5MJ, CSGALNACT2, LSR, PRKCI, SNHG20, ALDH3B1, NAV2
